Gene set: trichostatin A-5693
Species: Homo sapiens
Database: Harmonizome dataset CMAP Signatures of Differentially Expressed Genes for Small Molecules
Set type: small molecule perturbation
Association: gene-small molecule associations by differential expression of gene following small molecule perturbation
Measurement: gene expression by microarray

Increased expression (98):
CYLD GEM FYN RGL1 USB1 TUFT1 PIK3CD PADI3 SLC17A7 TENT5C ARMCX2 ULBP2 IRS2 VAMP1 TNFAIP3 ZNF230 RAB3A ZNF204P SELENOP FSCN1 KIF5C TMEM45A EFNB3 DNAJC6 DHRS2
PDE4DIP CDKN1C AAMDC SERPINB5 ZDHHC11 SAT1 MAP1B MAPRE2 AHNAK2 ADM CXCR4 SYT11 DPYSL4 ADD3 GRAMD1C HEY1 NUDT11 RGS2 PLLP SYNE3 PRPH SIRT4 TIMP3 SERPINI1 HSD17B11
RAI2 FKBP1B CORO1A MMD ACSBG1 RPL3L TRIM2 CDKN2D OASL RND1 NAP1L3 FAM13A PSMB9 CRISPLD2 NXN ALDOC CA5B RUNDC3B SH3GL3 LIMA1 GTF2B XYLT1 STON1 NME5 SLC30A3
WDR47 GLDC ZBTB18 ATOSB CYP46A1 HYAL1 CXADR RPS6KA5 PLAG1 CEP112 ITPR1 AKAP12 DYRK3 VWA5A ST3GAL5 DNAJC12 TBXA2R SERPINB9 OTULINL DNAI7 NPC1 GRK5 GLRX

Decreased expression (100):
- PPAN (peter pan homolog)
- GABPB1 (GA binding protein transcription factor subunit beta 1)
- TRIB3 (tribbles pseudokinase 3)
- CBR3 (carbonyl reductase 3)
- ZNF787 (zinc finger protein 787)
- TSKU (tsukushi, small leucine rich proteoglycan)
- FOXA1 (forkhead box A1)
- PAGR1 (PAXIP1 associated glutamate rich protein 1)
- MRM1 (mitochondrial rRNA methyltransferase 1)
- HOXC11 (homeobox C11)
- THOC6 (THO complex subunit 6)
- GATA3 (GATA binding protein 3)
- ALDH3B2 (aldehyde dehydrogenase 3 family member B2)
- SNHG20 (small nucleolar RNA host gene 20)
- ZNF282 (zinc finger protein 282)
- ZMIZ1 (zinc finger MIZ-type containing 1)
- YAP1 (Yes1 associated transcriptional regulator)
- STRN4 (striatin 4)
- ARHGEF5 (Rho guanine nucleotide exchange factor 5)
- FBXL15 (F-box and leucine rich repeat protein 15)
- MSL1 (MSL complex subunit 1)
- MYC (MYC proto-oncogene, bHLH transcription factor)
- RASGRP1 (RAS guanyl releasing protein 1)
- AP4M1 (adaptor related protein complex 4 subunit mu 1)
- XBP1 (X-box binding protein 1)
- NME6 (NME/NM23 nucleoside diphosphate kinase 6)
- TMEM268 (transmembrane protein 268)
- ZNHIT2 (zinc finger HIT-type containing 2)
- BRINP3 (BMP/retinoic acid inducible neural specific 3)
- COIL (coilin)
- CCND1 (cyclin D1)
- PRR15L (proline rich 15 like)
- BRD9 (bromodomain containing 9)
- ADNP (activity dependent neuroprotector homeobox)
- METTL16 (methyltransferase 16, RNA N6-adenosine)
- PCNT (pericentrin)
- TLCD3A (TLC domain containing 3A)
- MCM9 (minichromosome maintenance 9 homologous recombination repair factor)
- GTF2IRD1 (GTF2I repeat domain containing 1)
- COA7 (cytochrome c oxidase assembly factor 7)
- BCAR3 (BCAR3 adaptor protein, NSP family member)
- YJU2 (YJU2 splicing factor homolog)
- STC2 (stanniocalcin 2)
- UBXN8 (UBX domain protein 8)
- P2RY6 (pyrimidinergic receptor P2Y6)
- IRX5 (iroquois homeobox 5)
- DKK1 (dickkopf Wnt signaling pathway inhibitor 1)
- NR2F2 (nuclear receptor subfamily 2 group F member 2)
- ACKR3 (atypical chemokine receptor 3)
- PLK1 (polo like kinase 1)
- SLC6A14 (solute carrier family 6 member 14)
- MYD88 (MYD88 innate immune signal transduction adaptor)
- INHBB (inhibin subunit beta B)
- CASD1 (CAS1 domain sialic acid O acetyltransferase 1)
- UBTF (upstream binding transcription factor)
- SRSF4 (serine and arginine rich splicing factor 4)
- SMARCB1 (SWI/SNF related BAF chromatin remodeling complex subunit B1)
- DNAJC17 (DnaJ heat shock protein family (Hsp40) member C17)
- NSMAF (neutral sphingomyelinase activation associated factor)
- SP140L (SP140 like nuclear body protein)
- RBM23 (RNA binding motif protein 23)
- WARS2 (tryptophanyl tRNA synthetase 2, mitochondrial)
- GPR87 (G protein-coupled receptor 87)
- KEAP1 (kelch like ECH associated protein 1)
- NRIP1 (nuclear receptor interacting protein 1)
- CTDSP1 (CTD small phosphatase 1)
- PUS1 (pseudouridine synthase 1)
- MEPCE (methylphosphate capping enzyme)
- AP5S1 (adaptor related protein complex 5 subunit sigma 1)
- CTCF (CCCTC-binding factor)
- EGR3 (early growth response 3)
- TRIM16 (tripartite motif containing 16)
- AMIGO2 (adhesion molecule with Ig like domain 2)
- TCERG1 (transcription elongation regulator 1)
- HIRIP3 (HIRA interacting protein 3)
- ASPSCR1 (ASPSCR1 tether for SLC2A4, UBX domain containing)
- LMNB1 (lamin B1)
- NFKB1 (nuclear factor kappa B subunit 1)
- PPRC1 (PPARG related coactivator 1)
- POLR3E (RNA polymerase III subunit E)
- CBFA2T3 (CBFA2/RUNX1 partner transcriptional co-repressor 3)
- AKAP8 (A-kinase anchoring protein 8)
- CDKN1B (cyclin dependent kinase inhibitor 1B)
- SREK1 (splicing regulatory glutamic acid and lysine rich protein 1)
- EVPL (envoplakin)
- OR7E47P (olfactory receptor family 7 subfamily E member 47 pseudogene)
- UNKL (unk like zinc finger)
- FJX1 (four-jointed box kinase 1)
- ITPKC (inositol-trisphosphate 3-kinase C)
- SEMA4C (semaphorin 4C)
- FAS (Fas cell surface death receptor)
- TMEM223 (transmembrane protein 223)
- ZNF692 (zinc finger protein 692)
- SCAF8 (SR-related CTD associated factor 8)
- POGK (pogo transposable element derived with KRAB domain)
- ZIC1 (Zic family zinc finger 1)
- TMEM39B (transmembrane protein 39B)
- IRS1 (insulin receptor substrate 1)
- SMAD7 (SMAD family member 7)
- TSSC4 (tumor suppressing subtransferable candidate 4)
